# CPC006 PL21 6H-BRD-A31107743-0.09

Organism: Homo sapiens
Source: Enrichr library LINCS L1000 Chem Pert
Set type: genes differentially expressed after treatment with a drug or compound
Resource: https://clue.io/

Up-regulated or higher (87):
CCND2, ENTREP3, EXOSC4, POLE2, CUL5, TBC1D1, MAP2K2, CRHR2, GADD45A, FRS3, C2CD5, DENR, GYG2, TAOK2, WIPI1, COIL, CDHR1, ACTN2, ASRGL1, RPA2, FZD1, ADH5, GNAT1, JUN, COPS7A,
PTCRA, RRP1B, ARHGAP22, FEV, ELP3, CILP, AGGF1, FAM234B, SHB, ADSL, C2CD2L, WASHC3, DLGAP2, POLD4, HOXB8, TRIB3, CACNA2D2, CLEC7A, HDAC5, BBLN, SNHG20, LSM14A, EIF5A, ETV2, APAF1,
FDFT1, GDI2, FBXO9, CHST5, PRB1, GAPDH, NRL, DRD2, KIRREL1, CFAP410, EI24, C5, MARS1, DLEC1, DTL, RETREG2, CYP2A7, ARHGAP12, ADGRG1, CCL25, DECR2, TIGAR, GID8, KLHL27, GRID2,
PNLIPRP2, DNMT3L, TRAPPC3, CDH3, CRTAP, TRIM13, ENSA, BTD, GRIK1, TPM1, ARHGAP33, LOX

Down-regulated or lower (43):
ABHD2, AFF1, AP1M2, API5, ARID4B, BID, BNIP3, CANX, CAPNS1, CDC16, CDK2, CENPC, CHRNA3, CLCA2, CRK, DNAJC9, DPF2, DPP6, EML3, GRB10, GTF3A, HEMK1, HFE, HLA-DRA, HSPA1A,
IGHM, ITGB4, MELK, MLN, NPEPL1, NRG1, NTRK2, NUMA1, PLXNC1, PPP2R2D, REEP4, RPL39L, TAF6, TCEA2, UBE3C, XBP1, ZBTB3, ZNF10
